# CPC013 MCF7 6H-BRD-K76938712-10.0

Organism: Homo sapiens
Source: Enrichr library LINCS L1000 Chem Pert
Set type: genes differentially expressed after treatment with a drug or compound
Resource: https://clue.io/

Up-regulated or higher (37):
ABCA5, ACTL7A, ADH5, ATP2A3, C1orf56, CACYBP, CARMIL1, CCDC144A, CEP85, CHST5, CLN5, COLGALT2, CRTC3, CRY2, ECE2, EPN2, IFNGR1, IGHM, ITGB4, KCNAB1, KRT31, NOX1, NR0B1, NR0B2, PDGFRL,
PLS1, POLR1HASP, PTK2B, SSBP2, STK10, ZNF132, ZNF839, ZNF84, ZNRF4, ZP2, ZZEF1, ZZZ3

Down-regulated or lower (27):
ANKRD12, ANO10, ATG12, BCLAF1, CCDC81, CNOT4, CNOT8, CYTH2, DCAF17, DNPH1, DOCK9, DPY19L2P2, RNH1, STAT3, VAT1, ZNF783, ZNF787, ZNF79, ZNHIT2, ZNHIT3, ZNHIT6, ZSCAN5A, ZSWIM1, ZWILCH, ZWINT,
ZXDB, ZXDC
